Gene list: GSE102505 6 V 2 TUNICAMYCIN HUMAN
Species: Homo sapiens
Database: Enrichr library RummaGEO DrugPerturbations 2025
Study: GSE102505
Set type: genes differentially expressed after treatment with a drug or compound
Resource: https://rummageo.com/

Up-regulated or higher (787):
GSG1L SLCO4A1 SLC9A2 FERMT1 POLR2J3 TTC19 STON2 PCNX2 LIMCH1 RORA SMYD3 PCDH17 PCDHAC2 RFX3 PRKAR2B VPS35L DRAXIN SHMT2 KIF21A PNMA2 PGM2L1 PEG10 QPRT SHANK1 LRCH4
MMP2 POTEE TPD52 BAG5 CELF2 EGFR RGS17 SIPA1L2 EEF1A2 NGEF ACTL8 MPP3 POU3F2 GPM6A DLK1 CAMSAP1 PXMP2 MAML3 APBA2 CXCL14 ID4 LMO4 SEMA6A NPAS3 ABCA3
NCAN RNF187 DNAH10 ETV1 RIC3 SH3KBP1 SDR39U1 SEPTIN11 SYN2 ZNF704 PDE9A ANK2 H2AC11 FZD9 DCAF4 HLA-A GPATCH2L DUSP9 HSPA1B JAKMIP2 DOCK6 TOX3 ARHGEF3 HMGCR PCK2
RGMA LPL LINGO1 GPR155 CCDC136 CCDC88C B3GNT5 MTSS1 PPP4R3A CCDC112 PDGFC ZIC2 TLE2 P2RY1 TRIB2 NRP2 ASTN2 UNC13A ZNF608 SMIM10L2B ASNS ADCY1 IGFBP5 ABCA5 ATP2B1
SV2A PPP1R9A CBX4 RALGAPA1 PBX1 SFTPA2 POU3F1 IGDCC4 NANOS2 SESN1 MAP9 PRKCD PTCH1 ADGRB1 SALL3 CBLN1 SIPA1L1 RP9 LTB4R SHTN1 NLRP4 FUT9 CDC42BPB PGAP1 KCNJ2
DIP2C BCHE SHISAL1 ADD2 CAMK1D EPCIP GNG7 ADGRL1 LEPROTL1 SFMBT2 APEX1 TBC1D16 HR HOXC13 TMEM154 GNPDA1 CLYBL ADAM19 CPVL TTYH1 NOS1AP BACH2 ANKRD36B TPSG1 ARHGEF40
PNPLA3 PPP1R14A DUOX2 ATF5 TTC3 JSRP1 UNC5B LSAMP IQGAP2 EPHB3 MERTK ARK2C GRIK3 GOLIM4 DIXDC1 CTTNBP2 LRPPRC STK33 DTX4 ILDR2 PTGR3 PRAME MLLT11 NES SORL1
CCN3 PRXL2A RRM2B SH3D19 NKD2 EDA2R AIF1L GAP43 YLPM1 MCOLN2 GNG4 NPTXR S100P IFT27 AZIN2 ATP2B4 CYRIA KMT2C SHF ARHGAP4 ATG14 IL17RD SORD ANKRD6 OSBPL3
ABLIM1 RGS6 DHRS7 FRMD3 CHRNA4 SPARCL1 HOXB2 SUPT16H AGXT EFNB3 HOXB4 RSL1D1 ATP8A1 ERN1 PHF14 SALL1 C2orf72 CCDC102B KCTD3 HOXC4 KCNA2 SRRM2 SOX21 MARK3 TET1
TNFRSF1B CDC42BPA SMARCA5 CACNA1H KCNJ12 LRBA SVIL TTLL4 FGF23 CHDH SARS1 SOCS4 TUBB2B RPS3A JAG2 PLXNA4 LONRF1 COLEC11 GPAT2 YES1 SPOCK1 HOXC8 CT45A10 PLCG2 IPCEF1
KLHL13 COLGALT2 SHANK2 SELENBP1 BMP7 EYA1 RCAN1 LFNG LMBR1 TMC6 DUSP6 PTPRD AUTS2 NCAM1 HHAT MTHFD2 HOXA5 TSPAN14 MGAT4A TNNC1 SDC3 TRIM24 SCG3 CBFA2T3 MARK1
PPP1R13B IGDCC3 PERP PTGS1 PUS7 RHOBTB2 RAB11FIP1 GRID1 PAG1 ZNF74 KIAA1549 GPR158 METAP2 NUP210 PLCXD1 TMEM100 HCN3 WDR74 TM7SF2 PON2 IL21R RADIL AHNAK2 MYH10 COL27A1
ARHGAP5 PILRB ADH5 WSB1 EN1 NOAZFP TNNT1 TOX2 FCGR2A TUB RPL15 OAF MAPK10 GDAP1 RBM28 ZFP90 MYC CNKSR2 FAM181B NKX2-5 HOXC10 LMF1 PCBP3 SLC22A15 ZBTB20
LARP1B FXYD6-FXYD2 AP1AR BRD1 GATAD1 SFT2D3 SHROOM2 MEX3A ICA1 C17orf58 PAXBP1 SLC49A3 RHOJ CHURC1 COL6A1 GSE1 ADRA2C CHRNA9 PCDH10 USP2 FDXR NCAM2 PTPN13 ZEB1 NOVA1
STOX2 COL23A1 HOXC9 ERICH2 HOMER2 ADAM22 TIAM1 CCND2 TBC1D31 ADGRG1 SHC3 TIMM9 FAT1 ECSCR PPP1R14C SAGE1 TLN2 ACAD11 SOX2 SOX5 NEO1 PCDH1 CMBL LRRC4B MCF2L
HOXB3 FASN HOXA10 TIMP3 GABRQ PHKA1 PJA2 BBC3 EIF1 ITPK1 ZC3H8 GOLGA8A KLHDC8A NFIA CAMK2N1 RAB39B SEMA3A PRKAB2 ELFN1 CREB5 DDIT4 INSR NPDC1 DSCAM VCAN
FRY ZDHHC11B ACAA2 ANKRD18A ABAT RASGEF1B SULT4A1 ETV5 GAS7 NFATC1 TRPS1 PRAG1 AGPAT4 CXXC4 NAMPT STMN4 SOBP MAF CA12 ITGA6 SYT17 LDLRAD3 NDRG4 CCDC171 ING5
CPPED1 PELI1 BMERB1 KCNQ2 CACNG8 MMP16 CMTM3 SPATA6 PARVB OSBPL10 MAP3K1 KNOP1 S100A11 ZMAT3 VAX1 NFASC CSTA DNALI1 KHK ADGRB3 CERS4 RNF144A PCNX1 PDZD4 DGLUCY
ID2 ALDH3A2 RCAN3 POU3F3 KIF5C HMGCS1 CXADR BTG2 SCG2 TMC7 AGPAT5 SLC1A3 GADD45G CHRM3 FGFBP3 MDN1 PNMA6A GABBR2 CYFIP2 TCEA1 UNC5C PCSK6 RPL18A TSC22D1 SLC4A3
DIPK1C N4BP2L2 EGFLAM ZNF362 B3GAT1 PHF21B PMS2 FYN CECR2 CHD1 POLG2 HLF DUSP16 SOX4 GGT1 ANKRD36C CHCHD10 PLPPR5 MDM2 PDLIM4 ABCD4 GREB1 CHD7 RTN4R ELMOD2
TCF7L2 LRRC75A ELOVL6 PROX1 TSPAN33 DYNC1H1 NAA30 AKNA KLF13 ZNF513 SESN2 KIAA0408 ODAD4 CYP21A2 PLP1 ARHGAP26 CBX2 GNG2 EYA2 SPRY1 IGFBP2 DDIT3 PPP2R5C PLEKHG3 GAB2
CTNNBIP1 INPP4B POLR3G ETV4 WARS1 TNFRSF19 TMEM184C FMNL2 TRAF6 AK7 CORO2B MYEF2 RMND5A COL16A1 PYGL GLCCI1 RAB3GAP2 SLC25A27 KCNG1 CABIN1 BLVRA DIRAS1 ATF3 MARCKSL1 F2R
LAMA5 FREM2 HBG1 C1orf115 INTU PAQR3 LZTS1 EPHB1 SMOC1 VASH1 NTPCR GLUL PSD3 GSC KAT7 RAB4A SCRG1 MYO5B HSD17B1 PNMA8A HOXA3 KLHDC7B HOXA9 ERC2 NDRG1
ALDH1L2 FAM43A SLC39A6 APP EXTL3 CFAP73 OLIG2 SLC25A21 TLE1 BEX2 SRPK2 PCDH12 LYRM9 RPL38 SMOX CADM1 CFAP97 VPS13C MAP2K6 TSC2 SLC25A6 PLEKHB1 ITGA2 POTEI MTCL3
ZKSCAN1 CDH15 TCN2 ASS1 SOX6 ELAPOR2 IGSF9B CHGB CGREF1 ATOX1 MSX2 MBNL3 CLU CELF6 POTEF VAMP5 KIF1A H4C15 ZIC1 CDKN1C HOXC6 HUNK TIMP4 PCDHGA10 MAGEB2
GALNT15 BST2 TRIM36 GPRC5B NACAD GOLGA6L9 RAB11FIP4 TCF12 CCDC8 FAM131B CHN1 PDE3B ADAMTS4 CIRBP WSCD1 AXIN2 DYNC2LI1 RASSF2 SLC39A10 ALDH6A1 RETREG1 N4BP2 SMKR1 ARL4C TRO
SLC7A8 PLOD3 MSX1 PUM3 RPRD1A DTNA GART VSNL1 PLD4 MAPT MSRB2 SEL1L OGT PLCH1 VWA5A PLA2G3 HSPA9 CNDP2 RBP1 GFOD1 IFRD1 CDHR1 TMEM179 CLCN3 FDFT1
REV3L HERPUD1 FLRT3 PDGFA SNX10 SHC2 CERS1 FBXW7 SCARB1 USP7 RGS16 CDPF1 SLC7A2 SEPHS2 MAPK4 TENM2 NEUROD1 OCIAD2 POMT2 PLIN2 RAPGEF5 TAF7 HRK REC8 GLDC
RHOU ZNF521 CDH4 PDPN NHSL1 ITPR1 PHLDA1 ERLN ADGRL3 RYR2 CORO1A VEGFA ZNF516 ACOD1 IGSF3 CNIH3 OSBPL5 PALD1 SLCO5A1 TGFBR1 SESN3 PTPRZ1 KRABD5 HS6ST2 SOX8
TAMALIN OLIG1 EIF5 SCD MSI2 P2RX7 FBRSL1 PPP1R15A ARL4A LRP8 OPLAH ZBTB7C TTC28 DNAH9 CYTL1 RAB3IL1 DDX5 TRIB3 SPON2 SNRPN IL1RAP JPH1 S100B SOX9 NRDE2
CASK ANKRD36 NIN PKIB CHST6 HSD17B12 KLHL8 ZBTB10 PTN MTARC1 MTTP PCOLCE2 PTCHD4 GPM6B PTP4A3 MSI1 STMN3 LRRC75B CACNG7 ZNF277 BCL7A ECI1 TMEM106B KCNF1 ZNF711
HEY1 ADAMTS9 NTF3 GSPT2 SPRY4 FMC1-LUC7L2 GARS1 MAFB VWA1 SMAD1 METTL8 ATRX

Down-regulated or lower (1250):
LSM4 OAZ1 POLR2L TALDO1 MSANTD3 NEFH LOXL2 ITGA1 DKK3 HIF1A WAPL TTF1 SERINC3 AP2M1 GINM1 USP47 FBN1 EPB41L4B ZFHX4 CKAP2L ZNF717 PNPLA4 CAV1 TAGLN2 ARHGAP10
KMT2A SACK1D DERL1 BCCIP TMEM65 RAB3B TAF10 ZNF488 CAP1 MYBL1 NT5C2 CCL2 TMEM258 TRMT112 NBR1 UBE2V2 IL18BP MITD1 SMIM44 SNAI2 FGF14 FAM204A SH3BGRL3 DNAJC5 IGFBP1
AFAP1 FAM111A RAI14 NEK7 RBM24 SASS6 GRAMD2B MAP3K13 OLFML2B UQCC3 KCTD20 TFDP1 HNRNPF XRCC5 DSG2 TPI1 TMEM245 PI4K2A MRE11 PTPN1 CCN2 TRA2A RAB2A MICOS10-NBL1 MCM4
RNASE1 PDE4DIP CTSZ MGA SPATS2L EGR1 TMEM59 EIF2S2 ITFG2 SHOX2 APCDD1L LRRFIP2 RPP30 SMPD1 PPME1 KPNB1 CLSPN MNS1 MARCHF4 PSMA5 TRAPPC4 BUB3 RAB31 SLC2A12 PRKAR2A
SIX1 EMG1 GLRX3 TGFBI TRABD2A HCFC1R1 ENAH PTP4A2 MED14 CENPE NDUFA9 DSC3 CAPZA1 VPS72 PICALM MGME1 SS18L2 PDZD11 NR2F2 FAABTP PTPRM ISG20L2 PPP4R1 NSFL1C RNF212
KLHL23 LHFPL6 COMMD7 LMO7 DHFR KCNMA1 KIF20A YIPF5 P4HA1 TEX30 TJP2 FILIP1L CDH6 AHDC1 PARVA FERMT2 PIEZO2 ITGA3 ANXA2 RLF DEK GINS4 MRPS18B ARFRP1 QPCT
HPS1 ACO1 MYL6 SLC9D1 GLIS1 CAV2 SNRPD3 PDPK1 PYDC1 BDNF EED C5orf46 ITGB5 FOXC2 SLC16A3 FAM107B CKAP5 TPM2 ELL2 RTN4 FBXO25 SAR1A BNIP3 COL1A2 WTAP
TBC1D1 HENMT1 GPD2 NQO1 SBNO1 BOD1L1 EI24 FBXL7 OPTN TMED9 NPEPPS DENND5B DUT SDHA IGFBP4 NRXN3 MSRB3 MXD3 AHRR USP1 CKAP4 EFR3A MICAL2 MNMIP1 NEGR1
PTPN14 FABP5 NCAPG2 LDOC1 UBE2R2 LY6K GBE1 SGO2 TLCD4 PXDN PDRG1 CKAP2 JPH2 RAB8A RAD51AP1 RER1 PRR11 GINS2 ACTR3 RNASEH2B DAAM2 RIN2 WDTC1 ORMDL2 STK38
SYT15B MAPKAPK2 NLGN4Y CDT1 MAP3K20 RGS4 NDC80 NUP62 ANAPC11 PPP6C EHD2 ECT2 GRB2 NEXN ZNF469 SLIT2 PAPSS2 MAGED1 ARHGAP11A DNAJC6 PPP1CA TGOLN2 UGCG RARS1 P3H2
FUBP1 CAPZB C1GALT1C1 RAP1B PDGFB MDFIC CENPO TPD52L1 ITGA4 SPNS1 ITGB1 WDR76 ZDHHC7 CCDC50 NOTCH2 GOLT1B RNF181 EWSR1 UBXN11 UBE2Z EVA1A CCDC91 RBMS2 PLAC8 COL5A1
OXCT1 FSTL1 CDC5L PFDN1 ITPR2 POP5 NPAT BIRC3 MEGF6 ARHGAP24 CCND3 EPM2AIP1 PPP3CB TCEAL9 CDKN2C CDH8 HCCS CFLAR TLX2 WEE1 SERBP1 FMN2 MICOS10 GTF2H5 GALNT2
DDAH1 IPO9 MPP7 MAPRE2 PLCB4 NEDD4L MAGT1 ENO1 KDELR1 B3GALT6 CISD1 LITAF YAP1 CXCL12 SSPN SRPK1 ELAVL1 MYL12A ADAM12 SFMBT1 HERC4 PTBP3 PSMB2 ANLN EPHA5
KIF20B COL12A1 ERGIC2 UBE2K ANKRD1 SYTL4 KIF14 ARIH2 TUSC1 NID1 UBE2V1 NPRL3 SSB TENT4B AJUBA RAD51 DNM1L ARGLU1 MOCS1 TMEFF2 UGP2 LOX VASN SKA1 DSTN
UBTF TAX1BP1 FOXL2 SNX6 RBMX CCDC152 CCT5 EIF2A TRAM2 GJD3 YWHAB IGF2BP1 DLGAP5 PGR CFL2 INA MYOCD EFEMP2 VGLL3 ADAMTS12 ASPH ANO10 RGMB PLS3 MARCKS
MAP1LC3A PPIC IL6 PSMA7 PHLDB2 ITGB3BP DNAJC8 DHX34 DR1 FN1 TOX ADGRL4 CPZ GTF2A2 PTGR1 DDA1 ADD3 TFPI CYRIB CENPW EXOC3 SWAP70 EIF4G1 HDGF WBP1L
CDC27 MFAP2 POTEF TMEM223 LOXL3 CLSTN1 MAP7D1 GPR176 GNB1 PAX3 RGS5 UACA CSDE1 GFM1 URM1 CEP78 RAB1A SLFN12 TRAM1 TIFA DGKE AURKA WDR26 COMMD6 CSE1L
MIER1 ATP5F1E PHAF1 COL4A2 PITRM1 KANK2 VCL ARF3 DNAJC9 E2F1 TOMM22 ZNF281 CDC42 MCM6 LGALS1 TOPBP1 SLFN11 GJA1 RBX1 LRRC59 MRTO4 UBE2S HTR1B GREM1 NABP1
TACC1 NTN4 SLC43A3 AXL PRR5L LDHA ARSJ TXNDC17 TRPC4 CLMP CHRAC1 DAB2 ADAMTS1 NMNAT2 PABPC4L CTNS AMIGO2 IFIT3 IL4R POFUT1 DNMT1 CHD3 PCLAF SEC22B MYCBP2
MBNL2 RUNDC1 PTPMT1 RRAGC ID3 SIM1 MRPL17 RASAL2 LYPLA2 TAF9B AP5S1 NUSAP1 CUL4A AOPEP CDK6 IFITM3 TMEM167A STMN1 SUZ12 ABLIM3 CIP2A HMMR RND3 DPF2 GATC
MEAF6 PDLIM5 TRAF1 NRN1 ARHGAP35 GALNT3 ADAMTS5 SET CHCHD1 ACTN1 PPP1R12A KDM2A STK17B BRIP1 ZEB2 XKR6 FOSL1 PHAX CENPS-CORT PSMD1 SPDL1 GLIPR1 CYLD POMP SLCO1B1
SLFN5 NAGK UGDH GPX8 C9orf40 MCFD2 AFF3 PGAM4 DIAPH3 YBX1 SLC38A2 RDX KLF2 ITGAV CPQ AK1 FBXW2 CAVIN1 ALX4 MORF4L1 SLC35B3 TAX1BP3 TSEN34 STAT1 NECAB1
ARHGAP6 ILF3 FZD6 NID2 CENPI UAP1 PGP ATP6V1A RPL22 FLNC OXTR KIF1C GAMT IL7R CENPB SIX4 CCBE1 ERCC6 NUP50 CDCA3 TRAPPC2L GINS1 COX20 MLPH SRGN
NRIP3 ACTR1A PRSS23 NNMT NCAPH MGARP LMOD1 BHLHE41 STAU1 NFIB STXBP5 LIN7C MYADM QSOX1 PGAP1 PHGDH VSIR ATP6V0E1 B4GALT1 SIRAL1 CCDC18 EDIL3 IPO5 TMEM132D BBX
PPIF TULP3 ALDH1B1 CDC73 CCND1 SCN3A TUBA1C POLA2 FERRY3 SPOP HSPH1 MTCH1 IRS1 RNASEH2C UBASH3B MLXIPL USP14 BCL9L UCHL3 PTGES3 BAD PRRX1 MBOAT7 SMC4 DOK1
PLPP4 RAB22A HPS5 TNFAIP1 SPART FOXP1 NKX2-6 POU4F1 SLAIN2 C21orf91 HHIP YWHAE MGLL SNX19 PRDX1 AK4 COL1A1 RNF11 SLC35E1 WNT5B MED8 SRGAP1 RPL15 SORBS3 CDCA8
COL4A1 DOCK5 TIMM10 PRR16 HMX2 SPRYD3 MAVS ANP32E KCTD12 RRAD PTPRQ PPHLN1 ATL3 NAP1L4 EIF4A1 HYI PEA15 TM9SF3 AMOTL1 TOP2A SDC2 ARID5B ISY1-RAB43 BRCA1 IRAG1
UBE2E3 PEDS1 NCAPD2 SLC2A1 PLK2 HELLS ITGA11 BRK1 GAS2L3 UQCR10 GK5 GTSE1 CCNB2 ZWINT DLC1 CLDN11 RNF141 ATXN7 CHMP1A TUBA4A DAZAP1 PSMD2 SATB1 ELF4 NOL9
CTNNAL1 PPM1H HNRNPA3 TDRD12 HEG1 GBP1 PYROXD1 GRK5 STT3A CNN2 RELB C11orf24 ATP8B1 SF3B2 MKI67 SEC14L3 LAMP1 FRMD6 PDE3A ERGIC1 STC2 GLTP ASPM CTSC HABP4
FRMD8 DDR2 ELOC EHD1 TM9SF2 CTPS1 ADAMTS6 SLC9A7 DSPP SERPINE1 TMOD3 GLE1 PPP3CA ACBD3 SHB ARPC5 HLA-E CRYBG1 ICAM1 CALU EMB SYDE1 PTPRJ CDK1 RFC5
VIT WDR1 ZBTB38 ADORA2A UBE2J2 CLTC PPP2R2B EFNB2 ARMCX2 RANGAP1 CLN5 JAK2 TWIST2 ZNF106 ZHX3 C12orf75 PLXND1 GNAI2 KCNN4 CALD1 UPF3A SYCP2 GRB10 FHL2 FAM111B
ETS2 SSR3 ZMAT2 TLN1 C11orf87 SNX3 TNIP1 NMT2 FUT4 KIAA2013 TRPC6 ASXL1 ATAD2 HNRNPM KCTD10 CHMP5 TRIM59 BAIAP2L1 INHBA PAQR4 SPTBN1 CENPF TCEAL6 GTPBP8 MDGA1
CHID1 GAL3ST3 GRIN2A ARL6IP5 DEPDC1 OAZ2 RASSF7 NCAPG STAC NME7 COL13A1 SMIM12 TMCO4 CCDC80 TRIM44 HNRNPR COL8A1 CXXC5 PXMP4 CHAMP1 CDKN2B MYH9 PAF1 HTRA2 TNFAIP8
DTL TMEM14B TNFRSF10D SAE1 BNC2 AOX1 DFFA KPNA6 S100A2 COL5A2 DSN1 SLC7A14 TPM4 MOGAT1 MRPL51 ABCA1 BARD1 IL13RA1 SVIP TMF1 COMMD9 CD63 RALGPS2 PALM2AKAP2 CEP55
TRIOBP STXBP6 UQCC2 AP1S2 SLC16A7 GLIS3 PTGFR PAWR TPM1 SRSF10 HMGN2 PCDH7 STK40 CTDSPL FGD4 LSM3 MYCBP FOSL2 GMNN PRKAA1 SMARCA1 BIRC5 ASF1B ARMC9 IFFO1
RASSF8 VTA1 FKBP4 SLC6A6 MICU1 ANK1 DNAJA1 LUZP1 GATA6 LMAN1 NEK2 GDF6 ABCC1 AKAP12 CPNE8 SURF4 TXNRD1 KRT80 HBEGF KHSRP ARHGAP18 ALCAM WBP11 PBDC1 GGCT
CITED2 NFKBIA NNT CTTNBP2NL WASF2 ARHGAP29 ZCCHC17 TTPAL UBE2L3 OBI1 TARDBP MELK KLF9 UBE2A PRPF38A LASP1 EIF3F THOP1 CMC2 NUF2 IKBIP ZNF22 CHRDL1 RNF144B HP1BP3
CRIM1 EDN1 MRPL40 SLC1A4 NTMT1 SRSF6 BAG2 FADD SRRM1 SLA2 AHNAK RNASE7 LIMD2 CDCA2 PRPF4 SUPT4H1 CPA4 MUSK FBLN1 MYO1E CUL4B XRCC6 ACOT8 IGFBP6 MYLK
MYL9 PXDC1 INTS6 PLOD2 COL6A3 PINK1 TM4SF1 TES MYO10 ZDHHC3 YWHAQ SMC3 LDLRAD2 CAPN2 NCOA7 CEP70 ARID1A CCNB1 EPSTI1 BICC1 SPCS2 OSMR MRPS16 TPGS2 PIMREG
DKK1 PHACTR2 SKA2 EDNRA ACCS LTN1 TOR4A SUB1 NALF1 GNG12 PLCE1 CCT4 RANBP1 NDUFC2 GNAI3 HDLBP TMEM156 SDC4 MTF2 TWIST1 SLTM TSPAN2 SGK1 FST PTTG1
NCEH1 PKP4 DCBLD2 CMTM6 STIMATE-MUSTN1 INCENP MMP24OS CD59 TMEM50A PPCS PARK7 SNTB2 PPP1R12B KRT18 KIF3B SDCCAG8 JAG1 FAM114A1 BNIP3L CCNYL1 SEMA5A DENND2D WDR82 VCP SH2D4A
ID1 MYO19 KIF4A TMPRSS4 PRC1 AREG MYLIP CLVS1 SRP14 LACTB ADM PLAAT3 RCCD1 CYB5R3 DPP9 GGH IFITM2 CREBZF EXT1 ATP1B1 TMEM79 SMAD7 BMP4 RAB30 NANOS1
PGK1 TCF7 OXSR1 OSER1 ZNF518B EFHD2 DST PRR13 ANKRD30B SMAD3 MCM5 AMPH POLE4 TEAD1 FDX2 HNRNPK SUGT1 ARL3 RAB33B CCDC92 ERFE CYB5B CAPN12 ATOH8 TIMM17A
CASP1 HMGB1 CXCL8 INSYN2B LRRC8C GADD45GIP1 MTCH2 ACTR2 MPG SRSF3 GPR180 BCAR1 THBS1 DIS3 MICA RBFOX2 TLE4 TRHDE AMOTL2 HMGA2 ZNF226 MT1E RSU1 CWC15 RBMS1
PNPLA2 JAK1 TLR4 TPX2 TFAP2A THY1 SRSF4 ODF2 SUN2 LNPK APOBEC3A_B GALNT1 AKT3 MOB4 HPCAL1 CDC6 SMARCA2 NLRP2B LMNA RPA3 CCDC186 LEPROT CGAS CAND1 FTH1
KLHL5 VMP1 KIF2C RRBP1 COPB1 CIMIP2A STAT3 C18orf54 KPNA2 FBLIM1 TMEM47 CFAP300 MBNL1 KIF11 RNF10 SZRD1 RBM20 TPM3 TBX18 AIFM2 KIFBP SMIM14 TPP2 ZWILCH SF3A3
IL6ST ARHGEF17 PPP1R3C PHF11 NAV2 WWC1 KNL1 RRM2 MRPL14 AKIRIN1 GCLM SYNJ2 SHCBP1 LDLR TBC1D2 CNN3 LAYN TNS3 CHCHD7 IRAG2 BUB1 POLD3 TCEAL1 VCAM1 RBMS3
GPATCH11 RXRA MGST2 ANXA1 SNX33 SPECC1L ITGBL1 ARMCX1 RRM1 MSH6 KRT17 GPRC5A POC1A CREB3L4 MCM8 CDKN2A LLPH TGFB1 ATP6AP2 RTF2 TIMM8B ARPC4-TTLL3 ASAP1 SORT1 DNAAF10
HSBP1 KIF15 ASRGL1 PDE1C CFH PALLD ACTG2 NAV1 SPC25 TGFB2 ILRUN ACTN4 RNASEH1 TBPL1 TUBB CLCC1 SYAP1 PSME3 CTNND1 HIF1AN TFPI2 MZT1 TSHZ3 SMAP1 FUNDC2
NBPF14 TNPO1 UEVLD AKT2 SLC8A1 MRPL13 TCF19 POLDIP2 FDX1 ARPC2 SDF2 SCN8A NDUFA2 BASP1 FZD2 RAD9A EPS8 MYOF ATP5MG SH3GLB1 NEDD1 TMPO FOXL1 ARHGEF28 ZFHX3
